Peretinoin_NCI-H596
Homo sapiens, Harmonizome dataset Tahoe Therapeutics Tahoe 100M Perturbation Atlas

Peretinoin perturbation in NCI-H596 cell line (Tahoe Therapeutics)

Set type: drug perturbation
Association: gene-drug perturbation associations by differential expression of gene following drug perturbation
Measurement: gene expression by RNA-seq

Increased expression (34):
NKD1, PGK1, EGFR, AKAP12, ASPH, PDE4D, NDRG1, GAPDH, TMSB10, PTMA, RLF, KMT2E, NAV2, POTEF, MACF1, HNRNPU, EPB41L2, DSCAM, USP34, PSME4, ITPRID2, APLP2, PARD3, DCBLD2, GPC6,
FTL, IGFBP5, EIF1, NFAT5, EEF2, ITGB1, LDHA, SMG1, HSP90AB1

Decreased expression (18):
FN1, EXT1, CXCL8, TRIO, VIM, MYO1E, HMGA2, HSPA5, PABPC1, SND1, MT2A, HSP90B1, RPS3, YWHAZ, PTK2, IMMP2L, NPAS2, AGAP1
